Organism: Homo sapiens
Source: Harmonizome dataset Tahoe Therapeutics Tahoe 100M Perturbation Atlas
Set type: drug perturbation
Association: gene-drug perturbation associations by differential expression of gene following drug perturbation
Measurement: gene expression by RNA-seq

Increased expression (100):
- HSP90B1 (heat shock protein 90 beta family member 1)
- HSPA5 (heat shock protein family A (Hsp70) member 5)
- RPS16 (ribosomal protein S16)
- CANX (calnexin)
- AKAP12 (A-kinase anchoring protein 12)
- FBL (fibrillarin rRNA 2'-O-methyltransferase)
- SUPT5H (SPT5 homolog, DSIF elongation factor subunit)
- PDIA3 (protein disulfide isomerase family A member 3)
- GOLGA4 (golgin A4)
- EEF1A1 (eukaryotic translation elongation factor 1 alpha 1)
- HSPA9 (heat shock protein family A (Hsp70) member 9)
- P4HB (prolyl 4-hydroxylase subunit beta)
- ZCCHC7 (zinc finger CCHC-type containing 7)
- SQSTM1 (sequestosome 1)
- BRD2 (bromodomain containing 2)
- HM13 (histocompatibility minor 13)
- COPB1 (coat protein complex I subunit beta 1)
- UPP1 (uridine phosphorylase 1)
- SMG1 (SMG1 nonsense mediated mRNA decay associated PI3K related kinase)
- PLOD2 (procollagen-lysine,2-oxoglutarate 5-dioxygenase 2)
- HYOU1 (hypoxia up-regulated 1)
- SOD2 (superoxide dismutase 2)
- WDR45B (WD repeat domain 45B)
- SUCO (SUN domain containing ossification factor)
- ERO1A (endoplasmic reticulum oxidoreductase 1 alpha)
- SLC7A11 (solute carrier family 7 member 11)
- HDLBP (high density lipoprotein binding protein)
- TRA2A (transformer 2 alpha homolog)
- PABPC1 (poly(A) binding protein cytoplasmic 1)
- SRP54 (signal recognition particle 54)
- ASNS (asparagine synthetase (glutamine-hydrolyzing))
- RAB1A (RAB1A, member RAS oncogene family)
- DDIT4 (DNA damage inducible transcript 4)
- P4HA1 (prolyl 4-hydroxylase subunit alpha 1)
- KDM3A (lysine demethylase 3A)
- ACBD3 (acyl-CoA binding domain containing 3)
- GFPT1 (glutamine--fructose-6-phosphate transaminase 1)
- KPNB1 (karyopherin subunit beta 1)
- GOLGA3 (golgin A3)
- EIF1 (eukaryotic translation initiation factor 1)
- TAX1BP1 (Tax1 binding protein 1)
- INTS6 (integrator complex subunit 6)
- SEC31A (SEC31 homolog A, COPII component)
- MED29 (mediator complex subunit 29)
- PPIB (peptidylprolyl isomerase B)
- VEGFA (vascular endothelial growth factor A)
- RPS25 (ribosomal protein S25)
- GOLGB1 (golgin B1)
- MAP1LC3B (microtubule associated protein 1 light chain 3 beta)
- BIRC6 (baculoviral IAP repeat containing 6)
- MORF4L2 (mortality factor 4 like 2)
- PDIA6 (protein disulfide isomerase family A member 6)
- USP36 (ubiquitin specific peptidase 36)
- EPRS1 (glutamyl-prolyl-tRNA synthetase 1)
- ESYT2 (extended synaptotagmin 2)
- SFTPA2 (surfactant protein A2)
- PGM3 (phosphoglucomutase 3)
- PSMC4 (proteasome 26S subunit, ATPase 4)
- ARF4 (ARF GTPase 4)
- HERPUD1 (homocysteine inducible ER protein with ubiquitin like domain 1)
- AARS1 (alanyl-tRNA synthetase 1)
- OGA (O-GlcNAcase)
- ATF6 (activating transcription factor 6)
- ATF3 (activating transcription factor 3)
- NUP58 (nucleoporin 58)
- TMEM123 (transmembrane protein 123)
- RIOK3 (RIO kinase 3)
- NDRG1 (N-myc downstream regulated 1)
- CALR (calreticulin)
- DNAJC3 (DnaJ heat shock protein family (Hsp40) member C3)
- ZNF146 (zinc finger protein 146)
- EEF2 (eukaryotic translation elongation factor 2)
- LARS1 (leucyl-tRNA synthetase 1)
- SRRM2 (serine/arginine repetitive matrix 2)
- STX5 (syntaxin 5)
- RBM39 (RNA binding motif protein 39)
- COPB2 (coat protein complex I subunit beta 2)
- BTG1 (BTG anti-proliferation factor 1)
- ADM (adrenomedullin)
- TBC1D23 (TBC1 domain family member 23)
- PPP1R15A (protein phosphatase 1 regulatory subunit 15A)
- SEC24A (SEC24 homolog A, COPII component)
- IARS1 (isoleucyl-tRNA synthetase 1)
- CALU (calumenin)
- TMEM39A (transmembrane protein 39A)
- USP37 (ubiquitin specific peptidase 37)
- PPFIA1 (PPFI scaffold protein A1)
- TMEM165 (transmembrane protein 165)
- SLC9A1 (solute carrier family 9 member A1)
- SEC24D (SEC24 homolog D, COPII component)
- SAFB2 (scaffold attachment factor B2)
- TMEM263 (transmembrane protein 263)
- TTC3 (tetratricopeptide repeat domain 3)
- CARS1 (cysteinyl-tRNA synthetase 1)
- COPA (coat protein complex I subunit alpha)
- IBTK (inhibitor of Bruton tyrosine kinase)
- TRAM1 (translocation associated membrane protein 1)
- DDX50 (DExD-box helicase 50)
- PDIA4 (protein disulfide isomerase family A member 4)
- SEL1L (SEL1L adaptor subunit of SYVN1 ubiquitin ligase)

Decreased expression (100):
TMSB10 TRIO MT2A CD44 UACA KCNMA1 DST VCL VIM ACTN4 FNDC3B THSD4 SDK1 MACF1 SMAD3 IMMP2L RPS3 AHNAK RPS12 HSP90AA1 PITPNC1 HNRNPA2B1 TBC1D8 CARD18 KCNQ5
HSP90AB1 WWTR1 ASPH TM4SF1 SLC35F3 EIF4G2 ITGA2 NUCKS1 NAP1L1 PTK2 PTMA MYOF RTN4 RPLP2 PDE10A CRIM1 ZNF780B CD59 RPL11 DDAH1 MCTP1 NT5E RPL23 LPP SMYD3
HIVEP3 SBF2 HMGA2 SERPINE1 EGFR ASAP1 EXT1 AFAP1 MYO10 EFNA5 SLC16A3 DIAPH2 SLC4A7 RERE RPLP1 PHF14 UBASH3B ATG7 CSNK1A1 ATRX THOC2 FAF1 NF1 MED13L ANKRD11
SPATS2L CENPF JMJD1C AKT2 PLEKHG2 AP2B1 GALNT1 SCD PRG2 RPS17 CDK6 RASAL2 TOP2A RPLP0 ACTG1 LDHA APLP2 RAP1B RNF220 PRSS23 EXOC4 PHLDA1 PTPN14 DNAJC5 B2M

Gene list: S-Adenosyl-L-methionine (disulfate tosylate)_PANC-1
S-Adenosyl-L-methionine (disulfate tosylate) perturbation in PANC-1 cell line (Tahoe Therapeutics)
